Organism: Homo sapiens
Source: Harmonizome dataset Tahoe Therapeutics Tahoe 100M Perturbation Atlas
Set type: drug perturbation
Association: gene-drug perturbation associations by differential expression of gene following drug perturbation
Measurement: gene expression by RNA-seq

Increased expression (100):
- MACF1 (microtubule actin crosslinking factor 1)
- CRIM1 (cysteine rich transmembrane BMP regulator 1)
- FNDC3B (fibronectin type III domain containing 3B)
- DST (dystonin)
- FMNL2 (formin like 2)
- MBNL2 (muscleblind like splicing regulator 2)
- HIVEP2 (HIVEP zinc finger 2)
- HSP90B1 (heat shock protein 90 beta family member 1)
- ELL2 (elongation factor for RNA polymerase II 2)
- PALM2AKAP2 (PALM2 and AKAP2 fusion)
- KCNMA1 (potassium calcium-activated channel subfamily M alpha 1)
- ETS1 (ETS proto-oncogene 1, transcription factor)
- ATXN1 (ataxin 1)
- SMAD3 (SMAD family member 3)
- DPYD (dihydropyrimidine dehydrogenase)
- DYNC1H1 (dynein cytoplasmic 1 heavy chain 1)
- PDE4D (phosphodiesterase 4D)
- RASAL2 (RAS protein activator like 2)
- CTNNA1 (catenin alpha 1)
- SEMA3A (semaphorin 3A)
- UMAD1 (UBAP1-MVB12-associated (UMA) domain containing 1)
- ANO6 (anoctamin 6)
- ANKRD28 (ankyrin repeat domain 28)
- FBXL17 (F-box and leucine rich repeat protein 17)
- DSCAM (DS cell adhesion molecule)
- GPR39 (G protein-coupled receptor 39)
- DDX5 (DEAD-box helicase 5)
- TAS2R14 (taste 2 receptor member 14)
- RNF217 (ring finger protein 217)
- BIRC3 (baculoviral IAP repeat containing 3)
- DCBLD2 (discoidin, CUB and LCCL domain containing 2)
- NFE2L1 (NFE2 like bZIP transcription factor 1)
- SLC38A2 (solute carrier family 38 member 2)
- BICD1 (BICD cargo adaptor 1)
- PRR16 (proline rich 16)
- WNK1 (WNK lysine deficient protein kinase 1)
- SPTAN1 (spectrin alpha, non-erythrocytic 1)
- MAP4K4 (mitogen-activated protein kinase kinase kinase kinase 4)
- ZC3H12B (zinc finger CCCH-type containing 12B)
- BIRC2 (baculoviral IAP repeat containing 2)
- EIF4G3 (eukaryotic translation initiation factor 4 gamma 3)
- IGF2BP2 (insulin like growth factor 2 mRNA binding protein 2)
- BCAR3 (BCAR3 adaptor protein, NSP family member)
- SVIL (supervillin)
- LRBA (LPS responsive beige-like anchor protein)
- ITCH (itchy E3 ubiquitin protein ligase)
- ADGRG6 (adhesion G protein-coupled receptor G6)
- CDKAL1 (CDKAL1 threonylcarbamoyladenosine tRNA methylthiotransferase)
- MYCBP2 (MYC binding protein 2)
- ITGA2 (integrin subunit alpha 2)
- GSK3B (glycogen synthase kinase 3 beta)
- HDLBP (high density lipoprotein binding protein)
- PTPN1 (protein tyrosine phosphatase non-receptor type 1)
- CPEB4 (cytoplasmic polyadenylation element binding protein 4)
- ASAP2 (ArfGAP with SH3 domain, ankyrin repeat and PH domain 2)
- PCLO (piccolo presynaptic cytomatrix protein)
- SATB2 (SATB homeobox 2)
- CDK17 (cyclin dependent kinase 17)
- RAD50 (RAD50 double strand break repair protein)
- NDEL1 (nudE neurodevelopment protein 1 like 1)
- ATXN7L1 (ataxin 7 like 1)
- TTC3 (tetratricopeptide repeat domain 3)
- CD44 (CD44 molecule (IN blood group))
- HSP90AA1 (heat shock protein 90 alpha family class A member 1)
- NFAT5 (nuclear factor of activated T cells 5)
- NR6A1 (nuclear receptor subfamily 6 group A member 1)
- CEP112 (centrosomal protein 112)
- BAZ2B (bromodomain adjacent to zinc finger domain 2B)
- SAMD4A (sterile alpha motif domain containing 4A)
- ASXL1 (ASXL transcriptional regulator 1)
- PPFIBP1 (PPFIB scaffold protein 1)
- ERBIN (erbb2 interacting protein)
- UBR4 (ubiquitin protein ligase E3 component n-recognin 4)
- LNPEP (leucyl and cystinyl aminopeptidase)
- AKAP9 (A-kinase anchoring protein 9)
- NAV3 (neuron navigator 3)
- PUM2 (pumilio RNA binding family member 2)
- ANXA2 (annexin A2)
- TGFBR2 (transforming growth factor beta receptor 2)
- FNDC3A (fibronectin type III domain containing 3A)
- PSMD14 (proteasome 26S subunit, non-ATPase 14)
- DOCK5 (dedicator of cytokinesis 5)
- ATP1B3 (ATPase Na+/K+ transporting subunit beta 3)
- SRGAP1 (SLIT-ROBO Rho GTPase activating protein 1)
- AHNAK (AHNAK nucleoprotein)
- MAP3K5 (mitogen-activated protein kinase kinase kinase 5)
- EPC2 (enhancer of polycomb 2)
- ROCK2 (Rho associated coiled-coil containing protein kinase 2)
- RAPGEF2 (Rap guanine nucleotide exchange factor 2)
- TIAM1 (TIAM Rac1 associated GEF 1)
- EIF4G1 (eukaryotic translation initiation factor 4 gamma 1)
- PDIA4 (protein disulfide isomerase family A member 4)
- UBR3 (ubiquitin protein ligase E3 component n-recognin 3)
- KIAA1328 (KIAA1328)
- PARD3B (par-3 family cell polarity regulator beta)
- FTO (FTO alpha-ketoglutarate dependent dioxygenase)
- IL6ST (interleukin 6 cytokine family signal transducer)
- NR2C2 (nuclear receptor subfamily 2 group C member 2)
- BCAS3 (BCAS3 microtubule associated cell migration factor)
- GLS2 (glutaminase 2)

Decreased expression (100):
- GAPDH (glyceraldehyde-3-phosphate dehydrogenase)
- PTMA (prothymosin alpha)
- VIM (vimentin)
- TPT1 (tumor protein, translationally-controlled 1)
- TMSB10 (thymosin beta 10)
- RPLP1 (ribosomal protein lateral stalk subunit P1)
- GNAS (GNAS complex locus)
- RPL35A (ribosomal protein L35a)
- RPS8 (ribosomal protein S8)
- TAF1D (TATA-box binding protein associated factor, RNA polymerase I subunit D)
- PHLDB2 (pleckstrin homology like domain family B member 2)
- HNRNPH1 (heterogeneous nuclear ribonucleoprotein H1)
- RPL23 (ribosomal protein L23)
- ZC3HAV1 (zinc finger CCCH-type containing, antiviral 1)
- PABPC1 (poly(A) binding protein cytoplasmic 1)
- RPL31 (ribosomal protein L31)
- LDHA (lactate dehydrogenase A)
- RPL36 (ribosomal protein L36)
- RPS13 (ribosomal protein S13)
- RPS23 (ribosomal protein S23)
- RPS6 (ribosomal protein S6)
- HILPDA (hypoxia inducible lipid droplet associated)
- RPS17 (ribosomal protein S17)
- ENO2 (enolase 2)
- RPL37 (ribosomal protein L37)
- RPS3 (ribosomal protein S3)
- FTH1 (ferritin heavy chain 1)
- OASL (2'-5'-oligoadenylate synthetase like)
- SLC25A37 (solute carrier family 25 member 37)
- B2M (beta-2-microglobulin)
- RPL19 (ribosomal protein L19)
- POLR2A (RNA polymerase II subunit A)
- IER3 (immediate early response 3)
- RPL37A (ribosomal protein L37a)
- PKM (pyruvate kinase M1/2)
- S100A9 (S100 calcium binding protein A9)
- IGFBP3 (insulin like growth factor binding protein 3)
- LOC102724023 (glutamine amidotransferase class 1 domain containing 3B)
- RPL27A (ribosomal protein L27a)
- ASH1L (ASH1 like histone lysine methyltransferase)
- DEK (DEK proto-oncogene)
- EGR1 (early growth response 1)
- EIF1 (eukaryotic translation initiation factor 1)
- RPS21 (ribosomal protein S21)
- POTEF (POTE ankyrin domain family member F)
- MT2A (metallothionein 2A)
- RPL12 (ribosomal protein L12)
- IFITM3 (interferon induced transmembrane protein 3)
- RPS25 (ribosomal protein S25)
- SIPA1L3 (signal induced proliferation associated 1 like 3)
- H3-3B (H3.3 histone B)
- RPL15 (ribosomal protein L15)
- CALM1 (calmodulin 1)
- FTL (ferritin light chain)
- RPL26 (ribosomal protein L26)
- HLA-A (major histocompatibility complex, class I, A)
- ENO1 (enolase 1)
- RPS27A (ribosomal protein S27a)
- RPLP0 (ribosomal protein lateral stalk subunit P0)
- TPM4 (tropomyosin 4)
- HLA-B (major histocompatibility complex, class I, B)
- SDC4 (syndecan 4)
- SEPTIN7 (septin 7)
- PLOD2 (procollagen-lysine,2-oxoglutarate 5-dioxygenase 2)
- RPS29 (ribosomal protein S29)
- RPS12 (ribosomal protein S12)
- S100A10 (S100 calcium binding protein A10)
- RPLP2 (ribosomal protein lateral stalk subunit P2)
- ANKHD1 (ankyrin repeat and KH domain containing 1)
- RPL32 (ribosomal protein L32)
- RPS15 (ribosomal protein S15)
- UBB (ubiquitin B)
- RPS24 (ribosomal protein S24)
- RSRC2 (arginine and serine rich coiled-coil 2)
- VDAC1 (voltage dependent anion channel 1)
- PNRC1 (proline rich nuclear receptor coactivator 1)
- SERPINE1 (serpin family E member 1)
- IGF2 (insulin like growth factor 2)
- RPL30 (ribosomal protein L30)
- UBC (ubiquitin C)
- MAP3K20 (mitogen-activated protein kinase kinase kinase 20)
- RPL5 (ribosomal protein L5)
- DLG1 (discs large MAGUK scaffold protein 1)
- NIPBL (NIPBL cohesin loading factor)
- RPL11 (ribosomal protein L11)
- RPS20 (ribosomal protein S20)
- RACK1 (receptor for activated C kinase 1)
- PTP4A2 (protein tyrosine phosphatase 4A2)
- SRPK2 (SRSF protein kinase 2)
- RPS16 (ribosomal protein S16)
- RNF213 (ring finger protein 213)
- CXCL8 (C-X-C motif chemokine ligand 8)
- MARCKS (myristoylated alanine rich protein kinase C substrate)
- BASP1 (brain abundant membrane attached signal protein 1)
- RAI14 (retinoic acid induced 14)
- SETD5 (SET domain containing 5)
- SEMA4B (semaphorin 4B)
- NDRG1 (N-myc downstream regulated 1)
- HMGA1 (high mobility group AT-hook 1)
- RPL7A (ribosomal protein L7a)

Gene list: Lipoic acid_SW 1271
Lipoic acid perturbation in SW 1271 cell line (Tahoe Therapeutics)
